Organism: Homo sapiens
Source: Harmonizome dataset LINCS L1000 CMAP CRISPR Knockout Consensus Signatures
Set type: gene perturbation
Association: gene-gene associations by differential expression of gene A following perturbation of gene B
Measurement: gene expression by L1000 assay

Increased expression (250):
SPRED2, XPO7, BST2, FIS1, CXCL14, PBX3, MGLL, RGS5, ERBB3, MATN2, TXLNA, SMC1A, TIMM17B, TNFRSF10B, SPRY4, ADGRG6, TMEM255A, TTC39A, PLK1, LSM5, NVL, STEAP3, BEX1, CA2, RET,
SCUBE2, CDH1, TNS1, SKIC2, LAMP5, ADCY9, INSR, ZBTB20, ZNF160, PWWP3A, CXCL12, BTK, IPO13, DYNLL1, ADGRF5, MICAL1, TCTA, ITM2C, PNN, SLC25A37, NPIPB3, SDC1, HNRNPA3, CLEC11A, MX1,
IVD, FBXW12, CYTH1, TNS3, CNPY3, PPFIBP2, WDR6, ZNF721, HLA-DQA1, GOLGA8H, FBP1, TUBB2B, NOLC1, PLAAT3, PAPSS2, LGALS13, SLC5A6, MOK, CYP4B1, PRDX2, ADAT1, HOMER2, LIMCH1, IFI27, CD93,
ATP8B1, DKFZP586I1420, AMOTL2, ALDH2, OPHN1, ADCY1, NASP, TAOK3, CAPG, CALCA, CDV3, IRAK1, CYP2B6, IMPDH2, HNRNPA2B1, MMP1, EPRS1, CAD, TMEM63A, NAV2, SORL1, TIMM13, RRBP1, ATP5F1D, SLIT2,
SNX1, ABCA3, AFF1, BHLHE41, UBA1, LONP2, PXDN, PKD1P1, LAMP3, SLC1A1, RUFY2, COL4A3, ARHGEF10, RBM47, EEF1A2, ECPAS, ESYT1, RGS1, HAUS2, ARID1A, WEE1, EZR, PEBP1, CDC20, PABPC4,
SERINC5, DDX21, CHD9, LRRFIP1, LTK, MLXIP, NAP1L4, SETBP1, HNRNPA1, FAM50A, VEGFA, CLN8, POGLUT1, RASSF2, CPT1A, DEGS1, AGRN, PTPRE, ITGA4, MAP2K7, GFRA1, XIC, RETREG1, ZC3HAV1, ZMYND8,
NKTR, SEMA5A, MTUS1, SLC67A1, SLC43A3, FUT1, VAMP8, SPRY2, PLCL1, NID2, GTF2H3, APOLD1, ISLR, SPAG5, WDTC1, AEBP1, PHLDA1, MX2, ACVR1B, ADAMTSL3, PHIP, MTHFD1, KPNB1, TRIM14, CHST11,
NCAPD3, PTPN3, CEP43, LY6E, DYNC1H1, VIM, ZMAT3, DNMT1, THBD, CEBPA, KANK2, ZNF611, PRR11, HNRNPL, ANKRD11, PRKDC, SRM, TYROBP, HDLBP, EMP2, TRPV2, CPEB1, RBM5, LONP1, COL11A1,
DHFR, CPNE1, IRS1, CES3, MSLN, PSMD2, EXOSC10, NPIPA1, DIAPH2, ZNF395, TRPM4, SASH1, ZNF593, NUP93, SPOCK2, XPO6, PCYOX1, SNRNP200, RREB1, AOPEP, EDF1, LIN28A, IGSF3, MFSD1, USP22,
GAB2, KRT8, FOXJ3, GREM1, SARAF, NEK9, GGA2, CLC, POLR1B, ENTPD4, SORBS3, AREG, NUCLEOLIN, LGALS3BP, NUDC, COASY, ANKS1A, ESR1, LDB2, CCNA2, EXPH5, ADGRG2, GRHPR, RNF128, BARD1

Decreased expression (249):
HS2ST1, TIMM22, CD59, ALDH1A1, GABRP, CSRP3, MMP7, LTF, S100A2, SERPINB2, AKR1C3, KRT5, CHAC1, CLEC2B, NDP, SCRG1, PEA15, PRKACB, SLPI, ARPP19, S100A9, TPD52L1, TM4SF1, PTGS2, SSBP2,
PTK2, CD69, CSTA, GRIA2, DCK, COG5, KRT6A, S100P, KRT17, MCTP1, JUNB, CYP1B1, PLCB1, DRC9, TMEM14A, GARS1, PDHX, CAMK2N1, PITX3, WTAP, ANXA1, TCEAL9, AGR2, NAMPT, PLTP,
GOLT1B, GALNT12, CXCL8, FST, TCEAL1, GPM6A, GALNT1, KRT15, SGCB, NPR3, TACSTD2, PCP4, ITK, EFHC2, GPR88, CADM1, FHL1, NMT2, CHIC2, VTCN1, STK38L, MAP1LC3B, PLBD1, SOSTDC1, EIF1AY,
PERP, KRT14, BCL2A1, ADPRM, MAPK6, SLC1A3, RASGRP1, SERPINB5, CP, CNTN1, CNR1, SAR1B, AQP4, H2AC8, GOLGA7, TMEM158, PKP1, HPGDS, SPOCK1, FCN1, KRAS, KDELR3, PDCD10, MAL, MYBPC1,
ZNF277, CPD, IL1RN, HSPA2, MB, CXCL5, BET1, LIMK2, TSPAN6, EMX2, SERPINE2, MAD2L1, GSTA4, GCA, IRF6, TMEM47, DNAJA2, CALB1, TTC33, DKK1, ING2, SAT1, VSIG4, LPAR6, FOXC1,
CST3, MLF1, HACD1, CEBPG, NME5, MAGEA3, SOX9, MLF2, FBXO3, FOXG1, TGFB1, PDLIM4, GAD1, TMEM267, F2RL1, STX8, ASF1A, VPS72, SLC16A1, TMEM165, COMMD10, EHF, CLU, GFAP, GIMAP6,
SSX1, PI3, DCUN1D4, TUBA1A, TXNDC9, UBE2D1, P2RY14, PRKAR2B, DUSP2, ABCC1, CCNG2, ASNS, IL33R, TNNT1, NRGN, ACSL4, SOD2, CAPZA2, SLC12A5, CRYAB, AK4, SKP1, S100A8, PFN2, LGR5,
SPTSSA, GABRA1, COPS7A, ANO3, RRS1, NIPSNAP2, NIBAN1, STRAP, LYVE1, NMU, DNAJB9, GADD45G, NSL1, HDAC9, BAG2, SRPK2, GJA1, AKR1B10, GASK1B, SUMO1, COMT, GTF2B, LY96, LOXL1, MMP10,
NDFIP1, TMEM106B, CCL8, SELENOF, ADCY2, ARHGEF3, DIO2, MED21, HIGD1A, PCOLCE2, CCN3, PHYH, KRT19, MRPS30, ATG5, RIT1, FXYD3, ARPP21, TXNIP, SLC25A46, CXCL3, ORC5, HDAC2, AP1AR, STAM,
KDM5D, F3, G6PD, TUBA4A, GLUL, ETNK1, CHI3L2, SH3GL2, NEDD9, LCN2, GLIPR1, NPTN, DEFA5, IL1R2, NREP, CRTAM, FCER1A, PAX6, DRG1, NR2F1, LARP6, SLN, MBD2, PAPSS1

Gene list: BLM
Bloom syndrome, RecQ helicase-like. The Bloom syndrome gene product is related to the RecQ subset of DExH box-containing DNA helicases and has both DNA-stimulated ATPase and ATP-dependent DNA helicase activities. Mutations causing Bloom syndrome delete or alter helicase motifs and may disable the 3'-5' helicase activity. The normal protein may act to suppress inappropriate recombination. [provided by RefSeq, Jul 2008] (NCBI Entrez Gene Database, 641)
Link: https://ncbi.nlm.nih.gov/gene/641
